Organism: Homo sapiens
Source: Harmonizome dataset LINCS L1000 CMAP CRISPR Knockout Consensus Signatures
Set type: gene perturbation
Association: gene-gene associations by differential expression of gene A following perturbation of gene B
Measurement: gene expression by L1000 assay

Increased expression (249):
MAP7, RPS4Y1, APOD, AKR1C3, ALDH1A1, COL15A1, PLOD2, EPCAM, AKR1C1, PERP, LSM5, STXBP2, RALB, RRAGA, PLXNC1, CXCL5, AKR1C2, SSBP2, PCDH9, SPOCK1, CHAC1, AGR2, SNX7, XPO7, STC1,
ACSL1, REG1A, KDM5D, SYNM, PDZRN3, ADGRG6, PLAAT3, EPB41L3, SFRP1, PMP22, TGFBR3, S100A11, CTSK, GLA, SPON2, GALC, SCGB1D2, GNG11, HSPA1A, LGR5, PNISR, LAMB1, DDAH1, CCDC86, AHNAK2,
NOTCH2NLA, LGR4, MAF, DKFZP586I1420, PCP4, MTCL1, AGTR1, FNDC3B, REXO2, NAV2, SERPINA1, REG3A, FAM50A, MAGEA3, KANK1, CAV1, IRS1, MMP1, TGFBI, TUFT1, SRPX, HS2ST1, TOX3, TIMM22, PPP3CA,
CFD, PDGFD, LDOC1, MITF, GULP1, CXCL14, TFF3, UBR4, VLDLR, P4HTM, SLC12A2, HEBP2, HACD2, SKIC2, ENTREP1, RAI2, FABP5, BMP4, PEG10, TXN, DEFA5, OSR2, TM4SF1, AKR1B1, GOLM1,
FZD5, GPX3, DCT, PBX3, DYNLL1, MAP3K5, COLEC12, ATP8B1, AGAP1, HIP1R, HGD, TFF1, CRISP3, RIN2, ADCY1, ARG2, PLS3, TESC, CXCL11, ITM2A, MGLL, MLLT3, GALNT3, DDX3Y, IGF2R,
MLXIP, SUN1, CBX1, DKK1, PNN, NAA40, YBX3, SOX9, TTC39A, MCAM, HMGB3, ADAMTS5, PMEL, MAOA, TM4SF20, CXADR, CRY1, ACO1, PLXND1, COL4A5, NID2, DLG5, ANXA5, GPX2, PPARG,
IGFBP6, EFHD2, ANXA13, GGT1, CXCL9, PHYH, TAX1BP1, RABEP2, SCPEP1, MINK1, AKR1B10, PSCA, AFF1, STK25, BASP1, PRUNE2, ARHGAP29, MMP3, CTSL, PRP4K, FCGBP, ARHGAP6, USP32P2, CCL8, CKS2,
RGS5, KLK2, CD320, AFP, DES, LAMC1, OGT, ATP8A1, TACC2, FARP1, PLPP2, QPCT, CTBP2, UPF3B, SPINT2, SMARCA2, THSD7A, IGHMBP2, CRYBG3, KANK2, VEGFA, RGS16, APOH, MYH11, GOLGA8H,
REV3L, DPT, TFPI2, ANGPTL2, SLC7A7, CROCCP2, PRPF3, SCAF4, PYGL, YTHDC2, SLC24A3, PCOLCE2, LUC7L3, ZNF160, MORC4, CRYBG1, TRIM29, GTF3C1, MEIS1, KCNN2, IRAK1, SERPINE2, ADGRF5, SLC7A1, BAD,
NOTCH2, PRSS3, FBXL7, SPEN, EIF1AY, SCGB2A2, RPL10, SH3BP4, PFN2, CDH1, TBL1X, DSP, ALDH7A1, TRPA1, GALNT2, MATN2, CDK2, NRCAM, KCNJ16, APLP2, OTUD3, STEAP1, CX3CR1, CCL2

Decreased expression (250):
IFITM1, BST2, DNAJA3, IFITM3, IGFBP2, CRK, LAMP3, MMP9, ISG15, PDIA3, ADD3, ANXA6, TNNT1, ARID4A, IFIT1, EIF5, IFITM2, CA2, SLPI, PLPBP, XIC, ASH2L, PLAUR, PRMT1, NRN1,
TSC22D1, C7, FMO3, TMED9, SMARCD2, ADH1C, DNAJB9, EIF5A, MSL1, RASGRP1, IFI44L, WDR7, BAX, CD52, CDC42, POLR2I, TNFAIP3, DHRS3, FPGS, CRABP2, CDCA4, WNT5A, ADORA2B, CDK14, PTPRZ1,
DLST, GYPC, ERLIN2, CPVL, SPON1, RNF167, ATF3, FIS1, FOXG1, PDAP1, PIP5K1A, BEX1, GATM, PLEKHF2, FADD, RSL1D1, IFI6, S100A8, RAD23B, ACP5, CNN2, NPTX2, SOX11, IFI30, KLF9,
EIF4EBP1, TFPI, RAB11FIP1, ALPL, PEA15, AQP9, PIGP, AP1S1, IFI44, AK4, HPR, LSM1, RPRD1A, PDZD2, LGALS13, HAUS4, EMP2, GANAB, MOAP1, MSMO1, MEF2C, RBM3, HSPD1, AOX1, NUCKS1,
CXCL12, UXT, MCL1, HPD, CTSS, ZNF277, OAS1, IDH2, ITM2C, ERGIC3, IER2, METRN, SFTPD, RFC2, C4BPA, FGGY, S100A9, LRRC17, ETNPPL, OAS2, FXYD5, S100A2, SLC26A2, CTTN, CFHR4,
KRT13, TOMM20, FCER1A, ALCAM, H2AC25, TAGLN2, CRABP1, IL7R, GGH, SELL, S100A7, IL1RAP, MREG, IL27RA, QPRT, TGIF2, MRPL19, EFNB3, DPY19L4, EIF2S3, ADAM19, TPM4, CDH2, AKIRIN1, PCSK6,
FEZ1, TUBA1A, ARMCX2, PADI2, GPX1, ADH1A, CFB, LINC00623, PSMB8, ADCY3, GSTO1, ISOC2, TRIB2, ALDH5A1, DNAJC7, CD1C, HERPUD1, IFIT5, SP110, PENK, SLC25A11, LYPD1, LMNB1, KRT17, ARHGAP15,
RMND1, MS4A1, LY6E, CNTNAP2, GUK1, MRPS33, CYP4B1, YIPF5, CPB2, BPIFA1, MMP10, BET1, NRGN, EIF4A1, LY96, DIRAS3, SDF2L1, CD48, PRPF19, PUDP, OSBPL11, LIMA1, MS4A12, RGS10, CD200,
LCP1, ESD, CDKN1B, ARPC5, TFAP2C, OAZ2, DDX60, ARG1, GSTT1, GPI, LCN2, SCGB1A1, GPR183, CARHSP1, CHST15, DLX2, XAF1, EGR2, FXYD6, PLAT, IER3, GNA13, CD27, LYRM4, FUT8,
CAPNS1, GABARAPL2, MANF, AAGAB, EIF4G1, MAX, B3GNT1, DNASE1L3, WFDC2, SULT1A1, SAMHD1, IFIH1, MAT2B, DBT, ETHE1, BCL6, CORO1A, ANG, TMEM50B, RCN2, RNASEH2A, ITGB2, GLUL, CSRP3, SDC4

Gene list: CRIP2
cysteine-rich protein 2. This gene encodes a putative transcription factor with two LIM zinc-binding domains. The encoded protein may participate in the differentiation of smooth muscle tissue. Alternative splicing results in multiple transcript variants. [provided by RefSeq, Aug 2012] (NCBI Entrez Gene Database, 1397)
Link: https://ncbi.nlm.nih.gov/gene/1397
